Set: Trimethylation 36 H3K36Me3 Guides GSE110323 2
Species: Homo sapiens
Database: Enrichr library RNAseq Automatic GEO Signatures Human
Study: GSE110323
Set type: genes differentially expressed between conditions of a GEO RNA-seq study

Up-regulated or higher (250):
ABCA3, ABHD4, ABI2, ACACB, ACOX2, ACSM2B, ACSM3, ADGRG1, ADGRL1, ADSS1, AGPAT3, AHNAK, AHNAK2, ALAD, AMPD3, ANG, ANK2, ATP10D, ATP2A3, ATP2B2, B3GNT3, BCAS1, BDH1, BICDL1, BMERB1,
BTN1A1, BTN3A1, BTN3A3, C16orf89, C1orf115, C1orf210, C4BPB, CASTOR3P, CBX7, CCDC200, CCL16, CD9, CDC42BPG, CDH16, CDS2, CHDH, CLDN19, CLDN2, COLEC12, COQ8A, CPT1A, CPZ, CSDC2, CSGALNACT1, CTDSPL,
CYP17A1, CYP21A2, CYP3A5, CYP3A7, DCAF6, DENND1C, DNAH1, DNAH17, DNAJC22, DOCK9, DPYSL2, DST, DUOX2, EBF4, EHD2, EHHADH, EMP2, EPOR, ERV3-1, EVC, EVI5L, EVPL, FAM114A1, FAT4, FAXDC2,
FBLN7, FBXL16, FMO5, FSD1, FST, FUT6, G6PC1, GATC, GBP2, GDPD5, GJB1, GMFG, GNG7, GNMT, HAVCR1, HEBP1, HID1, HK1, HMGCS2, HOGA1, HPN, HPR, HSD17B2, HSD3B7, IGDCC4,
IGFBP1, IGFBP7, IL10RB, IL1RN, IL6R, INHA, INHBC, ISM2, ITGA10, ITGA3, ITGB4, ITIH1, ITIH3, ITPR1, KAZALD1, KIF5A, KLC4, KRT80, LAYN, LFNG, LGALS2, LIMA1, LIPH, LOXL2, LTBP2,
LTBP4, MAB21L4, MACF1, MAGI2, MASP1, MCF2L, MFSD6, MGAT3, MPP1, MPPE1, MR1, MTARC2, MTMR11, MTR, MYO15B, MYO1G, MYOF, NAB1, NATD1, NCMAP, NDRG4, NGEF, NHERF2, NIPAL3, NLRC5,
NRP1, NUMA1, NUMBL, OAS1, PARP10, PBXIP1, PCDH1, PCDHGB2, PDZK1, PIGV, PIK3AP1, PIK3IP1, PIP4K2B, PITPNM3, PLA2G12B, PLEKHA1, PLPPR1, PLXNC1, PPL, PRLR, PROM1, PRSS23, PTPRN2, QPCT, RAB11FIP3,
RAB17, RAB37, RAB3B, RAMP1, RBMS2, RHOD, ROBO3, ROBO4, RP11-407N17.3, RP11-419C5.2, RRBP1, SCARA3, SEC14L2, SERPINA12, SFXN3, SGK2, SLC10A5, SLC27A2, SLC2A10, SLC2A2, SLC38A11, SLC43A2, SLC4A11, SLC4A3, SLC6A4,
SLCO4C1, SMLR1, SMPDL3A, SNCG, SPIRE2, SPTSSA, SRCIN1, STX1B, SV2A, SYT13, TACC1, TFF3, TGFA, TGFB3, TIMP3, TLCD4, TLR6, TMED6, TMEM106A, TMEM185A, TMEM25, TMPRSS2, TMPRSS6, TNFSF10, TRADD,
TRAK1, TRIM10, TRIM29, TSPAN1, TUBA4A, TUBA4B, TUBB1, UBA7, UNC5CL, USP18, VAMP2, VASN, VGLL3, VSIG10, VSIG2, VSIR, VWA5A, VWA5B2, YPEL3, ZDHHC11, ZER1, ZG16B, ZNF117, ZNF395, ZNF528

Down-regulated or lower (250):
ABCE1, ABCG2, ACSL1, ACTR3B, ADARB1, ADH4, AFG3L1P, AGPAT5, AKIRIN1, ASAP1, ASNS, ATAD3B, ATF4, ATP6V0D1, ATXN2L, BCAT1, BLOC1S1, CADPS2, CARS1, CASC3, CASP7, CAVIN4, CBS, CCND2, CCNG1,
CCT4, CDK2AP2, CISD2, CLDN1, CLDN6, CNOT1, COA4, CPLX2, CPXM1, CRIPTO, CSTA, CTH, CTPS1, DBN1, DCAF12, DDX21, DDX39A, DESI2, DGKD, DHX15, DHX37, DIPK1B, DKC1, DLG5, DNA2,
DNAJC7, DOLPP1, DONSON, DSC2, DUS3L, DUSP12, EIF1, EIF2A, EIF2S1, EIF2S2, EIF3J, EIF4A1, EP400, F3, FARSB, FBXO25, FERMT2, FNDC3A, FSCN1, FUBP1, GAREM2, GARS1, GART, GK, GOLGA2P7,
GOT1, GPAM, GTF2E2, GTF2F2, GYG1, HDAC2, HEATR1, HEATR3, HK2, HSD11B2, HSPA13, HUS1, IBTK, INHBE, IPO7, ITGA5, JDP2, KIZ, KLHDC7B, KMT5A, KRT17, KYAT3, KYNU, LARP1, LDLRAD3,
LIN28B, LIPG, LMO4, MDFI, MDN1, MED12L, METAP1, MEX3D, MICAL2, MOCOS, MPHOSPH9, MPP2, MPZ, MRAS, MRPL19, MRPL45, MRPL47, MRPS27, MRPS35, MRPS5, MRS2, MSANTD3-TMEFF1, MSI1, MSTO1, MTHFD1L,
MTHFD2, MYBBP1A, MYH7, N4BP2, NCAPD3, NCBP1, NDC1, NIP7, NOC3L, NOP14, NOP58, NOP9, NOTCH3, NPAS2, OSBPL10, OTUD6B, OTULINL, P2RX1, PAK1IP1, PCID2, PCK2, PDCD11, PDLIM3, PFDN1, PKD1P6,
PLEKHO1, PNMA8A, POLR3G, PREB, PRKRA, PRTG, PSAT1, PSME4, PUS7, RAB6A, RBBP8, RBM24, RCC1, RCN1, RDX, RIPOR1, RNF149, RNF41, ROBO1, RP11-61N20.3, RPF2, RRP12, RRP9, RSL1D1, RSL24D1,
RSRC1, SARS1, SDF2L1, SEMA3A, SERP1, SH3BP2, SHMT2, SIM2, SINHCAF, SLC12A2, SLC17A2, SLC1A4, SLC1A5, SLC22A3, SLC25A33, SLC2A8, SLC3A2, SLC4A7, SLC6A9, SLC7A1, SLC7A11, SLC7A5, SLC9A1, SMN1, SMN2,
SQSTM1, SRM, SRSF1, SRSF12, STC2, STIP1, STK38L, STRAP, SYNCRIP, SYTL2, TBKBP1, TERT, TES, TGFBR1, THBS1, THBS2, THG1L, TIMM44, TLCD3A, TMC7, TMEFF1, TPX2, TRMT10A, TSR1, TTC27,
TUBB2B, TUBE1, TXNRD1, UBA2, UBE3C, UGT2B11, ULBP1, UTP20, UTP4, VANGL2, VHL, VKORC1L1, VPS26A, WARS1, WARS2, WDR12, WDR4, XPNPEP1, XPO4, XPOT, XRN2, YAP1, YARS1, ZFAND1, ZFAND2A
